Organism: Homo sapiens
Source: Harmonizome dataset CM4AI KOLF21J CRISPRi Gene Perturbation Atlas
Set type: gene perturbation
Association: gene-gene perturbation associations by differential expression of gene A following perturbation of gene B
Measurement: gene expression by RNA-seq

Increased expression (266):
MYT1L, TNFSF15, PEAR1, OR10A4, TKTL1, PAX2, TUBB8, SLC23A3, CA6, TRIM72, REN, SERF1B, WNT3A, DHDH, EGFL6, SIX3, SIX2, ABCC9, INHBC, MYBPHL, EGFLAM, MYO7A, GRHL3, SLC6A1, RXFP1,
SLC46A2, UNC45B, C11orf87, C16orf82, CLEC14A, CPLX3, TMC2, THSD1, ACY3, FAM181B, RNF39, ABCA4, SPAG6, ACRBP, PCDHGA11, RASSF9, CRYGB, DLX4, NRROS, CXCL1, RGL4, HAS1, SNPH, PCDH8, FSCN2,
LRRC10B, KHDC3L, LY6K, FABP12, SCIN, CIMAP2, CAPN3, PDF, ABCC11, OR1C1, TREX2, RAB36, GRAP, CD70, FAM228A, BEST3, LGSN, MCHR1, GBP3, GBP4, THSD8, LOC107985101, SLC49A3, HJV, EPOP,
CFAP65, NECTIN4, SLC7A13, SPATS1, CES4A, HAO2, NPIPB8, IL1R1, PGA5, PCDHA5, PCDHA4, ACTL10, IZUMO1, RS1, CPED1, OR2A25, ERAS, FPR1, PIGZ, TSSK4, NKX2-5, PRB2, PTPRC, CACNG2, CLDN23,
RUNX3, SIM2, MSX2, TMEM233, CALCA, GOLGA6L4, C3orf80, ERVFRD-1, CLDN5, NDRG1, OR5A1, DCN, ARHGAP20, GRIN1, OPRK1, NXNL1, VAV1, ART4, CST7, GDPD3, CLEC9A, CCDC152, EBF4, MAPK11, AGR2,
PRSS50, FLRT3, FOSB, FCN3, HSPA4L, BCL2L15, KLF1, UBQLNL, S100A14, PSKH2, ALDH3B1, C8G, COX6A2, PCDHGA1, CHRNA1, FBXL22, LMOD2, LYL1, MESP2, CDH10, CYP24A1, LCN2, ZC3H12D, CEL, UGT2B17,
GOLGA6C, SLC52A1, COX19, TAF7L, SIAH3, DCST1, C10orf105, PGM5, CD38, EIF3CL, ADAM18, HTR4, ERVV-1, NAT2, GPR179, MEIOB, PLA2G5, TEX29, IRX4, SLC17A6, NLRP6, LPO, TMEM88, RAB7B, TTC22,
GALNT15, EPN3, PTGDR, ORM2, CHRM2, PPP1R27, PPEF2, RBP4, AMER2, ACKR1, IFI16, CYP4Z1, NKX6-2, CLPSL1, UPK1A, SLC36A2, TSPAN19, LAMP5, CFP, TRIM69, RMC1, GLIS1, SCUBE1, NHERF1, KPTN,
METTL25B, SUZ12, CPNE8, CCM2, R3HCC1L, OSBPL9, JAG2, CATSPERD, TMEM144, SPATC1L, DES, AMIGO1, TM6SF2, NTF4, PCDHB12, MAN2A1, JADE3, SGK1, SRGAP3, MAFG, ALDH1A2, TRIM16, MSR1, PPP1R3D, B4GALT5,
BLOC1S1, COX6C, ACADM, NREP, PLEKHG6, FRY, PPP6R2, PERP, TIMM9, CDKL5, DCTD, COMMD6, AP3S1, FAM110A, GLCE, ENTREP3, NRDC, AIMP1, CHMP6, LZTS1, SDCCAG8, TACR3, PDE3B, SAMTOR, ZCCHC14,
DCP1A, DOLK, H2BC10, DNAJC19, MTNAP1, PTGR3, CORO1C, BMPR1B, RRP1B, SYTL1, GRB10, TAOK1, DCAKD, ATG16L2, PIM1, RRM2B

Decreased expression (115):
- SCUBE3 (signal peptide, CUB domain and EGF like domain containing 3)
- NBPF14 (NBPF member 14)
- ARMC5 (armadillo repeat containing 5)
- TINAGL1 (tubulointerstitial nephritis antigen like 1)
- THOC1 (THO complex subunit 1)
- DTD2 (D-aminoacyl-tRNA deacylase 2)
- ZMYND8 (zinc finger MYND-type containing 8)
- FBP2 (fructose-bisphosphatase 2)
- HPS4 (HPS4 biogenesis of lysosomal organelles complex 3 subunit 2)
- LCA5L (lebercilin LCA5 like)
- LINC02560 (long independently transcribed non-coding RNA 2560)
- CCDC60 (coiled-coil domain containing 60)
- ZNF610 (zinc finger protein 610)
- RASIP1 (Ras interacting protein 1)
- DUSP19 (dual specificity phosphatase 19)
- GHR (growth hormone receptor)
- CFAP100 (cilia and flagella associated protein 100)
- PGAM2 (phosphoglycerate mutase 2)
- STBD1 (starch binding domain 1)
- ACVR1C (activin A receptor type 1C)
- IRX3 (iroquois homeobox 3)
- ACADS (acyl-CoA dehydrogenase short chain)
- IFT70A (intraflagellar transport 70A)
- SLC10A4 (solute carrier family 10 member 4)
- ATG4A (autophagy related 4A cysteine peptidase)
- NCCRP1 (NCCRP1, F-box associated domain containing)
- MAP3K4-AS1 (MAP3K4 antisense RNA 1)
- COL15A1 (collagen type XV alpha 1 chain)
- BMP8B (bone morphogenetic protein 8b)
- NMBR (neuromedin B receptor)
- HCST (hematopoietic cell signal transducer)
- TRIM73 (tripartite motif containing 73)
- EFHB (EF-hand domain family member B)
- ANKRD7 (ankyrin repeat domain 7)
- P2RY11 (purinergic receptor P2Y11)
- ALPG (alkaline phosphatase, germ cell)
- ALOXE3 (arachidonate epidermal lipoxygenase 3)
- CFAP157 (cilia and flagella associated protein 157)
- CFAP141 (cilia and flagella associated protein 141)
- FAM131C (family with sequence similarity 131 member C)
- RSPO2 (R-spondin 2)
- EMILIN3 (elastin microfibril interfacer 3)
- TMEM187 (transmembrane protein 187)
- RNASE4 (ribonuclease A family member 4)
- IQCN (IQ motif containing N)
- COL6A3 (collagen type VI alpha 3 chain)
- KLK5 (kallikrein related peptidase 5)
- GNG12 (G protein subunit gamma 12)
- SPDYE21 (speedy/RINGO cell cycle regulator family member E21)
- PKD1L3 (polycystin 1 like 3, transient receptor potential channel interacting)
- SPRED2 (sprouty related EVH1 domain containing 2)
- CALCOCO1 (calcium binding and coiled-coil domain 1)
- CLCN4 (Cl-/H+ antiporter 4)
- CIAO1 (cytosolic iron-sulfur assembly component 1)
- LAMTOR3 (late endosomal/lysosomal adaptor, MAPK and MTOR activator 3)
- LIAT1 (ligand of ATE1)
- ATP6V0E2 (ATPase H+ transporting V0 subunit e2)
- C19orf25 (chromosome 19 open reading frame 25)
- RAB29 (RAB29, member RAS oncogene family)
- CASP8 (caspase 8)
- RNF130 (ring finger protein 130)
- ADGRE2 (adhesion G protein-coupled receptor E2)
- SLC52A3 (solute carrier family 52 member 3)
- SEMA4F (ssemaphorin 4F)
- TRAPPC14 (trafficking protein particle complex subunit 14)
- RCC1L (RCC1 like)
- FABP7 (fatty acid binding protein 7)
- SLC25A27 (solute carrier family 25 member 27)
- TGOLN2 (trans-golgi network protein 2)
- GDE1 (glycerophosphodiester phosphodiesterase 1)
- FRMPD3 (FERM and PDZ domain containing 3)
- FAM219B (family with sequence similarity 219 member B)
- KLHL32 (kelch like family member 32)
- PRPF40B (pre-mRNA processing factor 40B)
- MYLK4 (myosin light chain kinase family member 4)
- CCK (cholecystokinin)
- ATP8B3 (ATPase phospholipid transporting 8B3)
- RPS19BP1 (ribosomal protein S19 binding protein 1)
- SPATA13 (spermatogenesis associated 13)
- PEX11G (peroxisomal biogenesis factor 11 gamma)
- CIART (circadian associated repressor of transcription)
- DSTYK (dual serine/threonine and tyrosine protein kinase)
- COL11A1 (collagen type XI alpha 1 chain)
- NRP1 (neuropilin 1)
- CYP2A13 (cytochrome P450 family 2 subfamily A member 13)
- DGAT1 (diacylglycerol O-acyltransferase 1)
- FSD1L (fibronectin type III and SPRY domain containing 1 like)
- CXXC5 (CXXC finger protein 5)
- TSACC (TSSK6 activating cochaperone)
- MRPS22 (mitochondrial ribosomal protein S22)
- TMEM62 (transmembrane protein 62)
- PTGES2 (prostaglandin E synthase 2)
- PKDCC (protein kinase domain containing, cytoplasmic)
- PSD3 (pleckstrin and Sec7 domain containing 3)
- ESR2 (estrogen receptor 2)
- COPS4 (COP9 signalosome subunit 4)
- PUSL1 (pseudouridine synthase like 1)
- SS18 (SS18 subunit of BAF chromatin remodeling complex)
- RALGAPA1 (Ral GTPase activating protein catalytic subunit alpha 1)
- APEX1 (apurinic/apyrimidinic endodeoxyribonuclease 1)
- MTRFR (mitochondrial translation release factor in rescue)
- NDUFA12 (NADH:ubiquinone oxidoreductase subunit A12)
- PANK3 (pantothenate kinase 3)
- MUL1 (mitochondrial E3 ubiquitin protein ligase 1)
- SRSF4 (serine and arginine rich splicing factor 4)
- TNFRSF10C (TNF receptor superfamily member 10c)
- SEC14L4 (SEC14 like lipid binding 4)
- ZNF688 (zinc finger protein 688)
- DECR2 (2,4-dienoyl-CoA reductase 2)
- ZNF827 (zinc finger protein 827)
- FAAP20 (FA core complex associated protein 20)
- LPIN2 (lipin 2)
- PICALM (phosphatidylinositol binding clathrin assembly protein)
- TJP2 (tight junction protein 2)
- QSER1 (glutamine and serine rich 1)

Gene list: FAM124B
family with sequence similarity 124B.  (NCBI Entrez Gene Database, 79843)
